Organism: Homo sapiens
Source: Harmonizome dataset Tahoe Therapeutics Tahoe 100M Perturbation Atlas
Set type: drug perturbation
Association: gene-drug perturbation associations by differential expression of gene following drug perturbation
Measurement: gene expression by RNA-seq

Increased expression (100):
AKAP12, FN1, CD44, ITGA2, FNDC3B, SMAD3, LOX, DCBLD2, STK38L, MYC, PPFIBP1, PRELID2, TANC2, HMGA2, PALM2AKAP2, RAB27B, GPRC5A, TFPI, DST, TNNC1, NTN4, TGM2, ELL2, IMMP2L, ABL2,
SLC6A6, NAV2, IL1R1, RAD51B, EEF2, ATXN1, WWTR1, TENT5A, MYH9, HS2ST1, ITGB1, GALNT1, ASPH, SAMD4A, LRMDA, LAMA4, ECE1, MAP4K4, LOXL2, TBC1D5, RAPGEF2, TOP1, KLF7, NR3C1, GFPT2,
BNIP3L, EZR, VCL, FHIT, TRIO, IL6ST, HUWE1, PTPRM, GALNT2, ZEB2, ADAM17, PDLIM5, KSR1, MAML2, EFNA5, SPRED1, SAMD9, GAREM1, HSPA8, ASCC3, SLTM, HDAC9, UACA, HIPK2, GLIPR1,
MSN, UTRN, ANKRD36C, LAMB1, ABTB2, NEBL, RNF144A, WLS, KCTD16, SOD2, ANO6, HIVEP3, DYNC1H1, DNMBP, SUMF1, ITPRID2, LAMC1, SMYD3, TBC1D8, OS9, WWOX, VWDE, NPC1, HIVEP2, GNGT1

Decreased expression (100):
TMSB10, VIM, CXCL8, STC1, HSPA5, HSP90B1, GAPDH, PTMA, FTL, TFPI2, IGFBP3, MTSS1, S100A6, RPS19, ITPR1, RPLP1, CAMK1D, RPL35A, WSB1, APBB2, TPT1, AGAP1, RAB1A, EIF1, RPS21,
SDK1, CDH13, BASP1, RABGEF1, DPYD, PTPN12, RPS6, RBPJ, MARCKS, RPL31, B2M, RPL34, AKAP13, NAP1L1, RPS24, TMEM165, RPS8, RPL23, RPL36, RPLP2, USP34, PITPNC1, RIOK3, NRG1, GNB1,
RPL32, BTG1, SCD, SRGAP1, RICTOR, COXFA4L3, ZMYND8, CD55, ERO1A, NUMB, MECOM, GLCCI1, MT2A, GOLGA4, VRK2, PDE4D, RPS13, TM4SF1, RPS11, CSGALNACT1, PYGL, CYP1B1, MRPS6, PTGS2, ZFP36L1,
RPL37A, IER3, P4HB, IL1B, RPS29, RPS25, CANX, S100A9, GFPT1, S100A10, CLMP, RPL11, SNX9, FNBP1, LGALS1, MKLN1, ANK3, RBMS3, DNAJC1, MINDY2, ANXA10, KDM2A, ABCA6, SERPINE2, LMAN1

Gene set: Megestrol_NCI-H1792
Megestrol perturbation in NCI-H1792 cell line (Tahoe Therapeutics)
